# CPC012 ASC 24H-trichostatin a-10.0

Organism: Homo sapiens
Source: Enrichr library LINCS L1000 Chem Pert
Set type: genes differentially expressed after treatment with a drug or compound
Resource: https://clue.io/

Up-regulated or higher (131):
- BCL7B (BAF chromatin remodeling complex subunit BCL7B)
- C11orf71 (chromosome 11 open reading frame 71)
- TCP10L3 (t-complex 10 like 3 (pseudogene))
- ALPI (alkaline phosphatase, intestinal)
- ASS1 (argininosuccinate synthase 1)
- BAP1 (BRCA1 associated deubiquitinase 1)
- PIN1P1 (peptidylprolyl cis/trans isomerase, NIMA-interacting 1 pseudogene 1)
- HMOX2 (heme oxygenase 2)
- DGCR8 (DGCR8 microprocessor complex subunit)
- ARHGAP33 (Rho GTPase activating protein 33)
- TAF7L (TATA-box binding protein associated factor 7 like)
- C1QA (complement C1q A chain)
- ABCA5 (ATP binding cassette subfamily A member 5)
- GSC2 (goosecoid homeobox 2)
- STUM (stum, mechanosensory transduction mediator homolog)
- PRCP (prolylcarboxypeptidase)
- EPB41L1 (erythrocyte membrane protein band 4.1 like 1)
- AGPAT1 (1-acylglycerol-3-phosphate O-acyltransferase 1)
- CHERP (calcium homeostasis endoplasmic reticulum protein)
- BCL7C (BAF chromatin remodeling complex subunit BCL7C)
- GAR1 (GAR1 ribonucleoprotein)
- ACOT9 (acyl-CoA thioesterase 9)
- AAK1 (AP2 associated kinase 1)
- CLN5 (CLN5 lysosomal BMP synthase)
- EPHA3 (EPH receptor A3)
- ATF7IP (activating transcription factor 7 interacting protein)
- ARHGAP35 (Rho GTPase activating protein 35)
- NUDCD3 (NudC domain containing 3)
- ITGA8 (integrin subunit alpha 8)
- CHIC2 (cysteine rich hydrophobic domain 2)
- TOR1A (torsin family 1 member A)
- IGHM (immunoglobulin heavy constant mu)
- ELP4 (elongator acetyltransferase complex subunit 4)
- DNPH1 (2'-deoxynucleoside 5'-phosphate N-hydrolase 1)
- GALR3 (galanin receptor 3)
- PLXND1 (plexin D1)
- EPS8L1 (EPS8 signaling adaptor L1)
- PSME2 (proteasome activator subunit 2)
- CD44 (CD44 molecule (IN blood group))
- PHKB (phosphorylase kinase regulatory subunit beta)
- CACNA1F (calcium voltage-gated channel subunit alpha1 F)
- AK2 (adenylate kinase 2)
- GHR (growth hormone receptor)
- CALM1 (calmodulin 1)
- SMC1A (structural maintenance of chromosomes 1A)
- CCND2 (cyclin D2)
- CEP104 (centrosomal protein 104)
- CMPK1 (cytidine/uridine monophosphate kinase 1)
- PROS1 (protein S)
- TNFRSF4 (TNF receptor superfamily member 4)
- PNP (purine nucleoside phosphorylase)
- GNAI3 (G protein subunit alpha i3)
- NFKB2 (nuclear factor kappa B subunit 2)
- DAG1 (dystroglycan 1)
- HSPH1 (heat shock protein family H (Hsp110) member 1)
- GK (glycerol kinase)
- EN1 (engrailed homeobox 1)
- RASA1 (RAS p21 protein activator 1)
- DNAJB2 (DnaJ heat shock protein family (Hsp40) member B2)
- ARID1A (AT-rich interaction domain 1A)
- CREM (cAMP responsive element modulator)
- APBB2 (amyloid beta precursor protein binding family B member 2)
- FRS2 (fibroblast growth factor receptor substrate 2)
- CPNE3 (copine 3)
- CARMIL1 (capping protein regulator and myosin 1 linker 1)
- PTK2 (protein tyrosine kinase 2)
- ABHD2 (abhydrolase domain containing 2, acylglycerol lipase)
- CDC40 (cell division cycle 40)
- LILRA6 (leukocyte immunoglobulin like receptor A6)
- LMCD1 (LIM and cysteine rich domains 1)
- MIF (macrophage migration inhibitory factor)
- APOE (apolipoprotein E)
- GOLGA1 (golgin A1)
- CCDC59 (coiled-coil domain containing 59)
- ITM2B (integral membrane protein 2B)
- ARL4C (ARF like GTPase 4C)
- BMP15 (bone morphogenetic protein 15)
- KIAA0319L (KIAA0319 like)
- AOX1 (aldehyde oxidase 1)
- FEZ2 (fasciculation and elongation protein zeta 2)
- KDM6A (lysine demethylase 6A)
- CDC25A (cell division cycle 25A)
- IQGAP1 (IQ motif containing GTPase activating protein 1)
- CDKN2D (cyclin dependent kinase inhibitor 2D)
- DMTN (dematin actin binding protein)
- ENDOU (endonuclease, poly(U) specific)
- MINDY1 (MINDY lysine 48 deubiquitinase 1)
- KNOP1 (lysine rich nucleolar protein 1)
- ALDH3A1 (aldehyde dehydrogenase 3 family member A1)
- FMO2 (flavin containing dimethylaniline monoxygenase 2)
- KLF3 (KLF transcription factor 3)
- FADS1 (fatty acid desaturase 1)
- GINS2 (GINS complex subunit 2)
- GRIN1 (glutamate ionotropic receptor NMDA type subunit 1)
- DPY19L2P2 (DPY19L2 pseudogene 2)
- DKK3 (dickkopf Wnt signaling pathway inhibitor 3)
- HAB1
- TEDC2 (tubulin epsilon and delta complex 2)
- HNRNPH2 (heterogeneous nuclear ribonucleoprotein H2)
- ATXN2L (ataxin 2 like)
- ADIPOR1 (adiponectin receptor 1)
- ARG2 (arginase 2)
- HMGXB4 (HMG-box containing 4)
- ECPAS (Ecm29 proteasome adaptor and scaffold)
- DDX52 (DExD-box helicase 52)
- BEST2 (bestrophin 2)
- ERBB3 (erb-b2 receptor tyrosine kinase 3)
- DHRS12 (dehydrogenase/reductase 12)
- CDK10 (cyclin dependent kinase 10)
- PPP1R3D (protein phosphatase 1 regulatory subunit 3D)
- CAMK2B (calcium/calmodulin dependent protein kinase II beta)
- KIF18B (kinesin family member 18B)
- NT5DC2 (5'-nucleotidase domain containing 2)
- FLAD1 (flavin adenine dinucleotide synthetase 1)
- ACOX1 (acyl-CoA oxidase 1)
- C1QB (complement C1q B chain)
- PTK2B (protein tyrosine kinase 2 beta)
- KCNK1 (potassium two pore domain channel subfamily K member 1)
- IPO13 (importin 13)
- DRG1 (developmentally regulated GTP binding protein 1)
- PTPRF (protein tyrosine phosphatase receptor type F)
- GNAS (GNAS complex locus)
- ANGPTL2 (angiopoietin like 2)
- CHCHD7 (coiled-coil-helix-coiled-coil-helix domain containing 7)
- CRYGC (crystallin gamma C)
- CLEC16A (C-type lectin domain containing 16A)
- ALMS1 (ALMS1 centrosome and basal body associated protein)
- LARP1 (La ribonucleoprotein 1, translational regulator)
- MELK (maternal embryonic leucine zipper kinase)
- AQP1 (aquaporin 1 (Colton blood group))
- ARHGAP6 (Rho GTPase activating protein 6)

Down-regulated or lower (213):
AAMDC, AASDHPPT, AASS, ABCB6, ABCC6, ACTR2, ACVR1, ADAMTS8, ADAR, ADCY2, ADD3, ADRB3, AGAP2, AGER, AKT3, ALG12, ALMS1, ALOX5AP, ALX3, AMACR, AMIGO2, ANK2, ANKRD2, ANP32A, AP3D1,
APC2, APOBEC3G, APOC4, ARAP2, ARHGAP15, ARHGAP25, ARHGAP33, ARL4A, ASAP2, ASAP3, ASGR1, ATF4, ATMIN, ATP2A3, ATP6V0E1, ATP6V1A, ATP9A, ATRX, ATXN2, ATXN3, AUP1, AURKA, B4GALT1, B4GALT7, BABAM2,
BAD, BAZ2A, BBS10, BCR, BFAR, BHLHE40, BICD2, BLCAP, BMP3, BOP1, BPHL, BRD4, BTF3, BUB1, CA4, CACYBP, CAD, CAMK2G, CCDC25, CCHCR1, CCL8, CCT8L2, CCZ1, CD24, CD33,
CD7, CD81, CDC14B, CDK19, CDK6, CENPE, CHD3, CHD7, CIAPIN1, CLEC4M, COA1, COX7C, CPA2, CROCC, CRTC1, CTSE, CXXC1, CYTH1, DCAF8, DCK, DDX49, DGCR6L, DICER1, DLEC1, DPF2,
DPYSL4, DRD2, DSP, DYNC2LI1, DYRK1B, EIF3M, EIF4G1, EIF5B, ELK4, EPRS1, EYA2, FAM131B, FAM53B, FKBP1A, FOXG1, GABPA, GDI2, GFAP, GFI1B, GGCX, GJB5, GLOD4, GLRX5, GMNN, GNAT1,
GPATCH3, GPX1, GYG2, HAX1, HBB, HBS1L, HDAC6, HDGFL3, HHEX, HLA-DMA, HOXA6, HPCAL4, HSD17B11, ICAM3, IDH3A, IFNA2, IFT81, IGFALS, IGFBP1, IKBKB, IL1A, IL22RA1, IL6, ILK, INF2,
ING1, IQGAP1, JPT2, KLHL22, KNL1, LINC01565, LOC100287387, LPCAT4, MCTS1, MEP1A, MFSD1, MINAR1, MMP2, MNAT1, MSH6, MTCL1, MVB12B, MYL9, MYOZ1, NALF2, NAV2, NPRL2, NR2F6, NRCAM, NRF1,
NRIP1, NRSN2, NRTN, NRXN1, NTRK2, NUP133, OR1A2, PDZK1, POLD4, PPAN, PPP1CA, PRDM5, PREPL, PRKAR1B, PSTPIP1, PTGDR, PTGES, PVT1, REG1CP, RFX5, RITA1, RNMT, SH3BP5, SPICE1, STAT5B,
SYT11, TANK, TBL1Y, TIMM17B, TMCO1, TNFSF11, TOP2A, TSEN2, TUBB6, USP14, USP7, VENTXP1, ZWILCH
